# Brucella suis (strain VTRS1)_mouse_J774.A1 macrophage cells_GDS4432_microbe:164

Organism: Mus musculus
Source: Enrichr library Microbe Perturbations from GEO
Set type: genes differentially expressed after infection
Resource: http://www.ncbi.nlm.nih.gov/geo/

Up-regulated or higher (273):
Dnmt3a, Htr1b, D1Ertd228e, Papln, Pcsk7, Plaa, Fiz1, Plekhm1, Ap1ar, Ppp1r2-ps9, Slfn8, Ccdc71, Fhl1, Erbb4, Zp1, Fpgt, Ccrl2, Rnf39, Sftpd, A830010M09Rik, AU015791, Meis2, MARC2, Gm10062, Gm20611,
Nifk, GM3601, Kndc1, Mknk1, Sst, Picalm, Rfx7, Pik3cd, Sult1b1, Klb, Nadk, Tmc1, Ap4b1, Aifm1, Arhgap36, Zfp87, Slc7a15, Cyp4f39, Gm2381, Rhcg, Slain1, Asic5, Rnaset2b, Tagap1, Atp6v1e1,
1810064F22Rik, Kcnj10, Polr1h, Vdac3, Vps51, Cdc42se1, Ier2, Dhx32, Abcc9, Olig2, Cidea, Trgv3, Ahcy, Gmfb, Lrrc2, Cnksr2, Pard6g, B230219N05Rik, Btnl10, Sf3b1, Cldn11, Prps2, Ndufa9, Zfp418, Taf7l2,
Cpt1b, Bdkrb2, Cox4i2, Socs4, Cbx4, Ifna5, Cenpc1, Polr2m, Ceacam1, Creg1, Zfp707, Lamb3, Slco1c1, Ftcd, Adam17, Zc3h11a, Zim1, Mzb1, Popdc2, C2cd5, Pitpnc1, BC018473, Wwc2, Snord47, Pxdc1,
Lztr1, Rnd2, Olig1, Hao2, Ces2g, Tmprss5, Mpo, Ddx59, Rabgef1, Olr1, Zfp7, Panx3, Mtfp1, Tnpo2, Th, St8sia2, Chrnb1, Meikin, Stambp, Fau, Nxnl1, Cdkn1b, Emp1, Mknk2, Hoxa2,
2900084O13Rik, Nudt9, Sh3bgrl3, D2Wsu107e, Lsm1, Apoa4, Akr1c19, B930068K11Rik, Phf8, Nosip, Ccnd1, Actr2, B4galt7, Ptcd2, Zfp607b, Vac14, Ms4a15, Dvl1, Vgll4, Ccr1l1, 2200002J24Rik, Scn9a, AY512915, Reep2, Rdh10,
Eef1a2, Myl2, Qprt, Pgbd5, Hkdc1, Fli1, Slc37a1, 3110056J03Rik, Mcub, Kdelr2, Perp, Pex2, Gng4, Clec4g, Slco6b1, Appl2, Spock1, Alkbh3, Clmn, Xpnpep2, Tifa, Tomm70a, Scrn2, Mettl17, Chrnb2,
L3mbtl3, Birc6, Anapc4, Rhox6, Stx4a, Enah, Eml3, Muc17, Efcab14, Hdc, Slc17a1, Oit3, Cdkn1c, Fabp1, Amn1, Sytl4, Gm10700, Sdf2, Smim7, Lrig2, 4932432N04Rik, Psg23, Trmt112, Tmem183a, Hvcn1,
Nav3, Nsmce3, Golm1, Slc26a2, Cap2, Psmc3ip, Chga, Cd160, Ccm2, C130050O18Rik, Pln, Psmb7, Bcar3, Cldn7, 4930524B15Rik, Parp2, Dgke, Ormdl1, Arl4a, D2Ertd112e, Slc35g3, Jph1, Morc1, Dimt1, Evc,
Gm4274, 0610030E20Rik, Podxl, Cd8b1, Rrp36, Prdx1, Treml1, Clic4, Pla2g4c, Iqschfp, Dok7, Pex11b, Edem2, Dusp16, Mfap2, Lsm14b, Mphosph6, Irf7, Cacnb2, Gm13238, Zswim6, Aprt, Gid4, Ncoa7, Chrna5,
Msl3l2, Elovl7, Serpinf2, Rpl36a, Cul4a, Rfx1, Gltp, Atp6v0e, LOC100505293, Plekha6, Map1a, Mgrn1, Bax, 4930507A01Rik, Pepf, Cdk2, Samt3, Syne2, Cd69, Zcchc10, Ephb6, Tcf23, Dcpp1

Down-regulated or lower (327):
1700001G17Rik, 1700008J07Rik, 1700120B22Rik, 1810009N02Rik, 2810404M03Rik, 2900073C17Rik, 3021401N23Rik, Abhd18, 4930428O21Rik, 4930500H12Rik, 4930512B01Rik, Tmem269, 4930540E01Rik, 4930556N09Rik, 4930578I06Rik, 5430434N17Rik, 5530601H04Rik, 5730410E19RIK, 6030445D17Rik, 6430501K19Rik, Spef1l, 8030456M14Rik, S100a7l2, 9230110I02Rik, 9230112J17Rik,
A130006I12Rik, A230072C01Rik, A230083N12Rik, A430005L14Rik, A530030E21Rik, A730056A06Rik, AA986695, Abca12, Abhd11, Adgra2, Ahi1, Aldh3a2, Alpk3, Alpl, Alyref2, Ammecr1, Anapc2, Apbb1, Arfgef1, Arhgef40, Arnt2, Asf1b, Asxl3, Atp1b3, AU015536,
Aurkaip1, AW556556, BC002059, BC029214, BC065403, Bmp2, Bok, Brd2, Brms1l, C2, C3, C76555, C79240, Gm36723, Camk1, Camta2, Capn7, Ccdc73, Cct8, Cdc20b, Cdc37, Cdh11, Cenpn, Cers2, Ces4a,
Chchd3, Chn1, Ciao2a, Cic, Cln3, Clnkos, Clp1, Clxn, Cntnap2, Coa8, Cog4, Col11a2, Copb1, Cpne1, Csmd2, Cstb, Cwh43, Cyba, Cyp2e1, Cyp4a14, Cyp4b1, D4Ertd199e, D630004N19Rik, Dazap2, Dcdc2a,
Ddx20, Ddx3y, Ddx41, Ddx55, Dera, Dhodh, Dhx15, Dhx40, Dnajb12, Drg2, Dysf, E130107B13Rik, E230016M11Rik, Edem1, Ednrb, Efemp2, Elovl5, Emc4, Entpd1, Esco1, Etfb, Exoc3l2, Exog, Fbxo8, Fgg,
Fhl2, Fkbp8, Foxd2, Frrs1, Fryl, Gabarapl2, Galc, Gar1, Gbf1, Gh, Ghitm, Gipc2, Gipr, Gm12863, Gm15122, Gm15958, Gm17494, Gm19589, Eif1ad6, Gm5547, Gm9706, Gm9790, Gng3, Gpn3, Gpr155,
Gpr34, Gpsm1, Gripap1, Gstp1, Gstt2, Gtf2f1, Gtpbp3, H2-Ea, Hamp, Hdac5, Hmces, Hnrnpul2, Hoxc9, Hsd3b6, Idi1, Il17rd, Ino80, Irf5, Itga2b, Itpripl1, Iyd, Klrb1c, Krtap5-3, Ktn1, Lamtor3,
Llgl1, Lmo7, Lrfn4, Lrrc4, Lrrc66, Lsm12, Lsm7, Lxn, Magoh, Man2b1, Manea, Map2k1, Mbd6, Med31, Mep1a, Mesp2, Mid1ip1, Mid2, Mpnd, Mrpl57, Mrps18b, Nabp2, Nae1, Nap1l3, Napa,
Nat8f2, Natd1, Ncln, Ndufa8, Ndufv1, Nhp2, Nol3, Nop53, Npdc1, Nr4a1, Osbpl11, Pan2, Panx1, Pate4, Pdha1, Pdyn, Pfn2, Phf1, Pick1, Pigyl, Pkia, Plcz1, Plekhm3, Plpp5, Pnrc2,
Polr2a, Popdc3, Ppdpf, Ppm1g, Ppp2r2a, Prc1, Prph, Ptgdr, Rab1b, Rasa3, Rasl11b, Rassf3, Rbbp7, Rbm3, Rdx, Rhbdd2, Rhod, Rhox5, Ric8a, Rimbp2, Riok3, Rnase2b, Rnf220, Rnpc3, Rpl23a,
Rpl35a, Rps15a-ps6, Rps4x, Rps5, Rras2, Rrp1, Sack1f, Samd4b, Samd9l, Sap30l, Sardh, Scarb2, Scx, Sec14l5, Sec61g, Serpinb1a, Shisa2, Shq1, Slc18a3, Slc2a4, Slc37a3, Slc39a5, Slc40a1, Slc5a1, Slc9a1,
Smpd2, Smpdl3b, Smurf1, Snx3, Soat2, Spryd4, Sptlc1, Srgn, Srp54a, Srrt, Srst, Stk10, Stk31, Strn3, Strn4, Sugct, Synrg, Syt11, Syt5, Tal2, Tbx6, Tcl1b4, Them7, Thsd7b, Timp3,
Tlnrd1, Tm4sf20, Tmem147, Tnfsf10, Tpst2, Tsen54, Ttyh3, Tubgcp3, Tyw1, Uchl3, Ulk2, Unc13b, Ush1c, Usp14, Usp21, Usp29, Utp15, Utp3, Vdac2, Vmn1r49, Vps33b, Vstm5, Xylb, Ykt6, Ythdf3,
Zfp410, Zranb2

Study: GDS4432
